Organism: Homo sapiens
Source: Enrichr library FANTOM6 lncRNA KD DEGs
Set type: genes differentially expressed after knockdown, knockout, mutation or overexpression of the named gene
Resource: https://fantom.gsc.riken.jp/6/

Up-regulated or higher (11):
- CEND1 (cell cycle exit and neuronal differentiation 1)
- CLDN22 (claudin 22)
- GJD3 (gap junction protein delta 3)
- MAF (MAF bZIP transcription factor)
- PIR (pirin)
- PODNL1 (podocan like 1)
- RASL11A (RAS like family 11 member A)
- SERPING1 (serpin family G member 1)
- SFRP2 (secreted frizzled related protein 2)
- TMEM150A (transmembrane protein 150A)
- VWA5A (von Willebrand factor A domain containing 5A)

Down-regulated or lower (40):
- AGPAT5 (1-acylglycerol-3-phosphate O-acyltransferase 5)
- CEP63 (centrosomal protein 63)
- CNOT10 (CCR4-NOT transcription complex subunit 10)
- DTD1 (D-aminoacyl-tRNA deacylase 1)
- EIF4E3 (eukaryotic translation initiation factor 4E family member 3)
- GGT7 (gamma-glutamyltransferase 7)
- IFI27L1 (interferon alpha inducible protein 27 like 1)
- INO80E (INO80 complex subunit E)
- IQCB1 (IQ motif containing B1)
- KIF3B (kinesin family member 3B)
- LIN7A (lin-7 cell polarity scaffold A)
- LNPEP (leucyl and cystinyl aminopeptidase)
- LPGAT1 (lysophosphatidylglycerol acyltransferase 1)
- MAPK8 (mitogen-activated protein kinase 8)
- MICOS10 (mitochondrial contact site and cristae organizing system subunit 10)
- MIS18A (MIS18 kinetochore protein A)
- MRPS25 (mitochondrial ribosomal protein S25)
- MTMR4 (myotubularin related protein 4)
- MTR (5-methyltetrahydrofolate-homocysteine methyltransferase)
- NAV2 (neuron navigator 2)
- PASK (PAS domain containing serine/threonine kinase)
- PCOTH (prostate and testis expressed opposite C1QTNF9B and MIPEP)
- PDGFC (platelet derived growth factor C)
- PIGA (phosphatidylinositol glycan anchor biosynthesis class A)
- PPP2R5A (protein phosphatase 2 regulatory subunit B'alpha)
- RAD51AP1 (RAD51 associated protein 1)
- RASAL2 (RAS protein activator like 2)
- RTN4IP1 (reticulon 4 interacting protein 1)
- SDF2L1 (stromal cell derived factor 2 like 1)
- SH3PXD2B (SH3 and PX domains 2B)
- SPIN1 (spindlin 1)
- ST20 (suppressor of tumorigenicity 20)
- ST20-MTHFS (ST20-MTHFS readthrough)
- TIMM8A (translocase of inner mitochondrial membrane 8A)
- TJP1 (tight junction protein 1)
- TMEM168 (transmembrane protein 168)
- WWP2 (WW domain containing E3 ubiquitin protein ligase 2)
- XPR1 (xenotropic and polytropic retrovirus receptor 1)
- ZNF236-DT (ZNF236 divergent transcript)
- ZNF528-AS1 (ZNF528 antisense RNA 1)

Gene set: CTD-3018O17.3-ASO_G0269834_02-DEGs
